Organism: Mus musculus
Source: Enrichr library Gene Perturbations from GEO
Set type: genes differentially expressed after knockdown, knockout, mutation or overexpression of the named gene
Resource: http://www.ncbi.nlm.nih.gov/geo/

Up-regulated or higher (239):
Aamdc, Abhd16a, Acta1, Actc1, Actn3, Adipor2, Adss1, Ahcy, Aimp1, Aimp2, Ak1, Aldoa, Alpk3, Anapc5, Anxa6, Apobec2, Art1, Art5, Atp1a2, Atp2a1, Atp5mc2, Babam1, Bex1, Bin1, Cacna1s,
Cacng1, Camk2g, Cap2, Carm1, Casq1, Ccng1, Cd74, Cep20, Cfl2, Ckm, Clptm1, Cmbl, Cog6, Cox6a2, Cox7a2l, Cox8b, Cpne2, Csde1, Ctss, Cyb5r1, Cyp27a1, Ddit4l, Des, Dmpk, DUSP13,
Dynll2, Eef1a2, Eef1g, Eef2, Egln2, Eif2b1, Eif2b4, Eif3c, Eif3g, Eif4ebp1, Eif4g1, Eno3, Exoc7, Fastk, Flnc, Fth1, Fxr2, Gaa, Gabarap, Gadd45g, Gapdh, Gas5, Gm10709, Gm12191, Gm12508,
Gm16374, Gm5805, Gm6402, Gm8225, Gpc1, Gpi1, Gpnmb, Gstm5, Gucd1, Gyg1, Gys1, H19, H2-Eb1, H2-K1, H2ac18, H4c3, Hcfc1r1, Hgs, Hhatl, Hsp90ab1, Hspb1, Hspb7, Itgb1bp2, Jph2, Kcmf1,
Kcna7, Ldb3, Ldha, Lgals1, LOC100044627, LOC100503055, Lynx1, Lyz2, Map7d1, Mapk12, Mgst3, Mid1ip1, Mknk2, Mlf1, Mrps16, Msrb1, Mustn1, Mybph, Myh4, Myl1, Mylk2, Mylpf, Myo18a, Myom2, Myoz1,
Naca, Ndrg2, Nedd8, Neurl1a, Nfe2l1, Nme2, Npepl1, Nploc4, Nudt3, Oaz2, Ogfr, Opn1mw, Padi2, Parp3, Pbxip1, Pdlim3, Pdlim7, Pfkm, Pgm2, Pkia, Pkm, Plekhb1, Popdc3, Ppp1ca, Ppp1r1a,
Psenen, Psmb5, Psmb6, Psmc3, Psmd1, Psmd2, Psmd4, Psmd6, Psme4, Ptov1, Pvalb, Pygm, Rack1, Ramp1, Rapgef1, Rbm38, Rcsd1, Rex1bd, Rhoq, Rnf10, Rnh1, Rpl10a, Rpl11, Rpl14, Rpl15,
Rpl17-ps9, Rpl18, Rpl19, Rpl23, Rpl26, Rpl28, Rpl31-ps12, Rpl35, Rpl37a, Rpl3l, Rpl4, Rpl41, Rpl6, Rpl7a, Rpl8, Rps18-ps6, Rps23, Rps28, Rps4x, Rps5, Rps6-ps4, Rps7, Rpsa, Rsph3b, Scn1b,
Serpinb6a, Sfr1, Sgcg, Sgta, Slc44a2, Sln, Smarcd3, Smpx, Smtnl1, Sqstm1, St3gal6, Stard10, Stk40, Stmp1, Sypl2, Tcap, Tcea3, Tcp1, Tgm2, Tmem140, Tmem38a, Tmod1, Tmod4, Tnfrsf12a, Tpm1,
Tpm2, Tppp3, Tsc2, Tsc22d3, Tuba4a, Tuba8, Txlnb, Ubac1, Uba52, Ubxn6, Usp13, Vps72, Wwp1, Ybx3

Down-regulated or lower (361):
1200015M12Rik, 1200016E24RIK, 3930401B19Rik, Acaa2, Acacb, Acadl, Acadm, Acadvl, Acat1, Acot13, Acsl1, Acta2, Actn2, Actn4, Adipoq, Alb, Amd1, Anapc13, Ank, Ankrd2, Anxa5, Apoa1, Apoa2, Apoc1, Apod,
Apoe, Aqp1, Art3, Asb5, Atl2, Atp1b1, Atp2a2, Atp5f1a, Atp5f1b, Atp5f1e, Atp5mc1, Atp5mc3, Atp5me, Atp5mf, Atp5mj, Atp5mk, Atp5pd, Atp5pf, Atp5po, Atp6v0c, B2m, BC094435, Bhmt, Bnip3, Bsg,
C3, Ca3, Cab39, Calm2, Capza2, Cav1, Cavin2, Cavin4, Cbr2, Ccdc80, Cct6a, Cd24a, Cd81, Cdc34, Cdkn1a, Cdo1, Cebpd, Cfd, Chac1, Chchd10, Chchd2, Chchd2l2, Cidec, Cisd1, Cited2,
Ckmt2, Cldn5, Clk1, Clpx, Cltc, Col4a1, Col4a2, Col6a1, Coq8a, Cox4i1, Cox5b, Cox6a1, Cox6b1, Cox6c, Cox7a1, Cox7c, Cox8a, Coxfa4, Cpt1b, Crip1, Cryab, Csrp3, Cst3, Ctsl, Cyb5a,
Cyc1, Cyp2e1, Cyp4a10, Dbi, Dcn, Ddx3x, Dnajb9, Dpt, Drap1, Dstn, E430024C06RIK, Ech1, Eci1, Eef1a1, Eif4a1, Eif4a2, Epdr1, Ephx2, Esam, Etfa, Etfdh, Fabp3, Fabp4, Fasn, Fbln2,
Fbp2, Fbxo32, Fdx1, Fhl1, Fmod, Fn1, Ftl1, Fxyd1, Fyco1, Gabarapl1, Gatd3a, Glul, Cycs, Gm10221, Gm12481, Gm13430, Gm2710, Gm4076, Gmpr, Gng11, Got1, Gpx3, Gsn, H2az1, H3f3a,
Hadhb, Hba-a2, Hbb-b1, Hibadh, Higd2a, Hmgb1, Hp, Hsd11b1, Hspd1, Htra1, Idh2, Ifi27l2a, Ifitm2, Ifitm3, Igfbp4, Igfbp6, Igfbp7, Inmt, Irs1, Iscu, Itih5, Itm2a, Itm2b, Jun, Jund,
Klf9, Klhl21, Laptm4a, Ldhb, Lipe, Lmcd1, LOC100503721, Lpin1, Lpl, Lrrc58, Ltbp4, Ly6a, Ly6c1, Macrod1, Mb, Mdh1, Mgll, Mgst1, Micos10, Mmd, Mmp2, Morf4l2, Mpc2, Mpz, Mt1,
Psap, Mup7, Mxra8, Myh2, Myh7, Myl12a, Myl2, Myl3, Myl9, Myoz2, Ndufa1, Ndufa13, Ndufa6, Ndufa9, Ndufab1, Ndufb11, Ndufb3, Ndufb7, Ndufb8, Ndufb9, Ndufc1, Ndufc2, Ndufs1, Ndufs2, Ndufs3,
Ndufs7, Ndufv1, Ndufv2, Ndufv3, Neat1, Nid1, Nipsnap2, Nnat, Nnt, Npc2, Nr4a1, Oat, Oaz1-ps, Ogdh, Ogn, Pde4dip, Pdha1, Pdlim5, Pecam1, Pfkfb3, Pgam2, Phaf1, Phkb, Phyh, Picalm,
Pim3, Pla2g7, Plaat3, Plin2, Plin4, Plin5, Plpp3, Pnpla2, Rbp4, Rbp7, Ppia, Ppp1r3c, Ppp2ca, Pptc7, Prelp, Prg4, Prpf8, Ptma, Pmp22, Tns1, RAB1, Rab7, Ramp2, Rbbp7, Retn,
Retnla, Retreg1, Rgs5, Rhob, Rhoj, Rilpl1, Rnase4, Rpl22l1, Rpl35a, Rpl36a, Rpl39, Rplp1, Rps2, Rps27l, Rsrp1, Ryr1, S100a11, Sar1a, Sar1b, Saraf, Scara5, Cd36, Scd1, Sdha, Selenof,
Selenop, Selenow, Serinc1, Serpina1a, Serpina1c, Serpinf1, Serping1, Sgk1, Slc12a2, Slc16a3, Slc25a11, Slc25a22, Slc25a3, Slc25a4, Slc2a4, Slc3a2, Smox, Smyd2, Snrk, Snrnp27, Sod1, Sox18, Sparc, Sparcl1, Srsf5,
Sucla2, Sult1a1, Sumo2, Syngr2, Tacc2, Tagln, Me1, Thbs4, Timm10, Timm23, Timp3, Tkt, Tm9sf2, Tma7, Tmem147, Tnnc1, Tnni1, Tnnt1, Tnxb, Tob1, Tpi1, Tprg1l, Trf, Trp53inp2, Tspan3,
Ttn, Ttr, Txnip, Ugp2, Ulk1, Uqcr11, Uqcrfs1, Vim, Ybx1, Ywhab, Zfand5

Gene set: Gys1 OE mouse GSE2198 sample 2460
Study: GSE2198
